Organism: Homo sapiens
Source: Harmonizome dataset Carcinogenome Chemical Perturbation Carcinogenicity Signatures
Set type: small molecule perturbation
Association: gene-small molecule perturbation associations by differential expression of gene following small molecule perturbation
Measurement: gene expression by L1000 assay

Increased expression (88):
- TXNRD1 (thioredoxin reductase 1)
- HBA1 (hemoglobin subunit alpha 1)
- P4HA2 (prolyl 4-hydroxylase subunit alpha 2)
- WIF1 (Wnt inhibitory factor 1)
- SQSTM1 (sequestosome 1)
- COQ8A (coenzyme Q8A)
- FHL2 (four and a half LIM domains 2)
- POLD4 (DNA polymerase delta 4, accessory subunit)
- FOSL1 (FOS like 1, AP-1 transcription factor subunit)
- NUCB2 (nucleobindin 2)
- GLRX (glutaredoxin)
- HMGA2 (high mobility group AT-hook 2)
- PRAF2 (PRA1 domain family member 2)
- MCUR1 (mitochondrial calcium uniporter regulator 1)
- ADGRE5 (adhesion G protein-coupled receptor E5)
- TCTN1 (tectonic family member 1)
- CTSL (cathepsin L)
- MYC (MYC proto-oncogene, bHLH transcription factor)
- RRS1 (regulator of ribosome synthesis 1)
- DUSP4 (dual specificity phosphatase 4)
- CHMP4B (charged multivesicular body protein 4B)
- CXCL2 (C-X-C motif chemokine ligand 2)
- LRP10 (LDL receptor related protein 10)
- EAPP (E2F associated phosphoprotein)
- SLC75A1 (solute carrier family 75 member 1)
- SCCPDH (saccharopine dehydrogenase (putative))
- SQOR (sulfide quinone oxidoreductase)
- KDM5D (lysine demethylase 5D)
- TNFRSF1A (TNF receptor superfamily member 1A)
- TNIP1 (TNFAIP3 interacting protein 1)
- RELB (RELB proto-oncogene, NF-kB subunit)
- SLC37A4 (solute carrier family 37 member 4)
- TIMM17B (translocase of inner mitochondrial membrane 17B)
- DUSP6 (dual specificity phosphatase 6)
- CALU (calumenin)
- GCLM (glutamate-cysteine ligase modifier subunit)
- KLHL21 (kelch like family member 21)
- TSPAN4 (tetraspanin 4)
- FNDC3B (fibronectin type III domain containing 3B)
- ADRB2 (adrenoceptor beta 2)
- ADAM10 (ADAM metallopeptidase domain 10)
- IER3 (immediate early response 3)
- IGF2BP2 (insulin like growth factor 2 mRNA binding protein 2)
- DRAP1 (DR1 associated protein 1)
- TUBB6 (tubulin beta 6 class V)
- PRDX5 (peroxiredoxin 5)
- EGR1 (early growth response 1)
- STX1A (syntaxin 1A)
- DECR1 (2,4-dienoyl-CoA reductase 1)
- CHIC2 (cysteine rich hydrophobic domain 2)
- CBR1 (carbonyl reductase 1)
- FAH (fumarylacetoacetate hydrolase)
- GALE (UDP-galactose-4-epimerase)
- POMGNT1 (protein O-linked mannose N-acetylglucosaminyltransferase 1 (beta 1,2-))
- HMOX1 (heme oxygenase 1)
- CTBS (chitobiase)
- EIF1AY (eukaryotic translation initiation factor 1A Y-linked)
- SMAD3 (SMAD family member 3)
- SERPINE1 (serpin family E member 1)
- HBEGF (heparin binding EGF like growth factor)
- TM9SF3 (transmembrane 9 superfamily member 3)
- CHST11 (carbohydrate sulfotransferase 11)
- GOLGA3 (golgin A3)
- UNC13D (unc-13 homolog D)
- MAP4K4 (mitogen-activated protein kinase kinase kinase kinase 4)
- NQO1 (NAD(P)H quinone dehydrogenase 1)
- DDX3Y (DEAD-box helicase 3 Y-linked)
- HGSNAT (heparan-alpha-glucosaminide N-acetyltransferase)
- KDSR (3-ketodihydrosphingosine reductase)
- STUB1 (STIP1 homology and U-box containing protein 1)
- TRAPPC4 (trafficking protein particle complex subunit 4)
- ST6GALNAC2 (ST6 N-acetylgalactosaminide alpha-2,6-sialyltransferase 2)
- ETFB (electron transfer flavoprotein subunit beta)
- PYGL (glycogen phosphorylase L)
- SUN2 (Sad1 and UNC84 domain containing 2)
- NUBPL (NUBP iron-sulfur cluster assembly factor, mitochondrial)
- PDIA5 (protein disulfide isomerase family A member 5)
- MYL3 (myosin light chain 3)
- ARPC1B (actin related protein 2/3 complex subunit 1B)
- COCH (cochlin)
- SLC7A11 (solute carrier family 7 member 11)
- MYL1 (myosin light chain 1)
- KIFBP (kinesin family binding protein)
- SDC4 (syndecan 4)
- CTSW (cathepsin W)
- MYL11 (myosin light chain 11)
- CD96 (CD96 molecule)
- BLVRA (biliverdin reductase A)

Decreased expression (82):
DDIT4 ALDOC MSMO1 PRR15L HMGCS1 RPIA HAT1 SESN1 INSIG1 TSC22D3 CYCS ITGAE SMNDC1 HSPB1 ATG3 NVL NLRP2B PARPBP AGL PIK3R3 POLG2 GTF2A2 HMG20B IDI1 CLPX
NSDHL S100A4 CIAPIN1 NPDC1 CCNC CYP51A1 INTS12 MFAP4 CDC40 RNF38 LBR LMBR1 SLC35A1 TTYH1 IFT57 BASP1 TRIM37 MTO1 ORC4 ZSCAN5A EXOC1 UVRAG VPS45 GPR88 CCDC88C
PSRC1 SH3D19 AP5M1 MTX2 AP1AR ZNF195 MYBL2 SLC25A12 BORA SNX2 BLNK USP21 QTRT2 SQLE PRKAG2 RFC3 SPARCL1 MTERF4 RAB33A DDX3X THUMPD2 CSRP1 HMGCR BIRC5 DHX35
NOTCH1 ZNF318 MAIP1 PPEF1 GRHL2 RASL12 FGL2

Set: CRCGN015_MCF10A.WT.HP_24H:G16
sirolimus 10.0 um perturbation at 24 h in MCF10A.WT.HP (Carcinogenome)
